Organism: Homo sapiens
Source: CM4AI KOLF21J CRISPRi Gene Perturbation Atlas, Harmonizome

Up-regulated genes (260):
A1CF, ABCA9, ACVRL1, ADGRG7, ADH1B, ADIRF, ADRB1, AGR2, AGXT2, AMER2, ANKRD31, APOBEC4, APOC4, ARHGAP36, ARHGAP40, ARPP19, ATP8B1, AUTS2, BCCIP, BCO1, BRAF, BRAT1, BRD7, BTG4, BTK,
BTLA, C10orf67, C11orf16, C11orf91, C13orf46, C17orf113, C1QTNF9, C2CD4A, C3orf80, CABCOCO1, CABS1, CACNG1, CADPS2, CALCA, CAMK2A, CAPN14, CAPNS1, CCDC177, CCDC178, CCDC85A, CCNP, CD300A, CD48, CDC5L, CDKN2B,
CDKN2C, CFAP45, CFAP61, CHD5, CHIT1, CIPC, CLCN3, CLEC4D, CPSF4L, CRYBG3, CRYGN, CST1, CST11, CTAGE15, CYP26A1, CYP4A22, CYP4Z1, DBH, DCAF6, DCK, DDX3X, DHH, DOLK, DR1, DSG4,
DYNLRB2, ELF5, ELOVL3, ETS1, F3, FADS6, FAM3D, FAM81B, FASTKD1, FER1L6, FGF18, GABRR3, GC, GGTA1, GPHRA, GPR26, GRM2, H3C13, HAS1, HCRTR2, HEY1, HLA-DQA1, HSPB6, HTR4, HUS1B,
ICAM4, IFIT1, IFITM10, IFNE, IGF1, IL16, IL17RD, IL1A, IL22RA1, ING5, INO80, INO80D, INSYN1, IRF4, IRX5, ITPKA, KARS1, KASH5, KCNA6, KCNK15, KCNQ5, KLF4, KRT80, LANCL3, LCP2,
LDHC, LEF1, LGALS9, LGSN, LHX2, LMOD3, LOC122539214, LRRC26, LRRC73, LRRN1, LTB, MANSC4, MATN3, MCEE, MED1, MEIG1, MEPE, METTL25B, MKI67, MMP20, MMP21, MRGPRX3, MS4A12, MXRA5, MYO7B,
NAA11, NIPAL4, NPFFR1, NR4A2, NR4A3, NUAK1, OAS3, OPLAH, OR14A2, OR4D1, OR6J1, OTOP3, OVOL1, P2RY2, P2RY8, PANO1, PARD3B, PAX5, PCDHA3, PCDHB10, PCDHGA2, PCDHGA4, PCDHGB4, PDCD1, PDRG1,
PDYN, PIP4K2B, PKDREJ, PMM1, PNMA8C, POU4F3, PPFIA3, PPFIA4, PPP1R3A, PRAM1, PRG4, PROC, PRR22, PRSS54, PRSS55, PSMB7, PSORS1C1, PSRC1, PTGER2, PTGS2, PTX3, R3HDML, RABGGTB, RAD23A, RCC2,
RHOV, RIN1, RLN1, RSPH6A, SBK3, SCHIP1, SCPPPQ1, SECISBP2L, SERPINA12, SERPINE1, SLC2A14, SLC34A1, SLC6A20, SLC6A3, SLC7A6OS, SMPD3, SPATA22, SPHK1, SPINK4, SPOCD1, ST6GALNAC1, STAB1, STAR, SUGCT, SYT16,
TARDBP, TAS2R19, TDRD6, TDRD7, TECTB, TEX36, THSD1, TIGD3, TMEM100, TMEM117, TMEM190, TMIGD3, TMPPE, TOPBP1, TRHR, TRPM8, TTC16, TTC21B, TTC4, TXLNB, UBR7, UCP1, UGT1A8, UNKL, VAV1,
VIT, VPREB3, WDR93, ZAR1L, ZBED6, ZFP41, ZNF230, ZNF492, ZNF593OS, ZNF648

Silenced gene: PRR35
